Silenced gene: NDUFAF7
Species: Homo sapiens
Database: CM4AI KOLF21J CRISPRi Gene Perturbation Atlas, Harmonizome

Up-regulated genes (239):
ANKRD7, GPR83, ABCA9, SCG2, TMEM42, SMIM45, ASAH2, SERPINB3, SHBG, MORN5, SYT15B, DEPDC5, GPX2, ALKBH8, SCO1, MYO1A, ZNF593OS, SST, PTPN22, UNC5CL, C8orf48, NMBR, GOLGA8R, MS4A15, FNIP2,
TNR, GH1, DSG3, KY, NOX3, MSRA, GFI1B, STX11, TMEM167B, MPDZ, ABCA10, ACRBP, P2RX7, NSUN7, GFRA3, TRIM67, INTS1, MAP3K11, TPTE, PPARGC1B, CNTNAP4, XKRX, CYP26B1, ADGRE3, SOX10,
INCA1, GSTA2, UBA1, MAGED4, MEIS1, GRIN1, C15orf62, CFI, R3HDM2, GSDMC, ZGPAT, EPGN, LY6G6C, AMH, ZNF843, CITED1, TGM1, CDX2, SNAI1, LYNX1, RASSF9, HORMAD2, THRSP, TSHZ1, OR4D10,
CDC42EP2, MZB1, SCGN, TMPRSS11F, PCDHGB4, LY96, UNC45B, C22orf31, SLC2A2, HLA-DQB1, WDR1, CCR7, C8orf74, NPIPB6, VIT, MS4A13, DDX60L, TM7SF3, CCDC17, NLRX1, KCNJ1, DUSP9, ZNF276, GGTA1, FAM221B,
DMBT1, ITIH2, ADRA1D, ADGRF5, GAGE10, CSAG3, LCN1, PROKR1, SLC27A4, ACAN, ZNF226, IMPG2, TBATA, MUCL3, CHRM3, IL17RA, TICAM1, FOXJ3, UGT1A8, COX19, IFIT3, SERPINB7, SPATA22, IL27, FGFBP1,
ARPIN, CCK, TGFA, FGF9, GABRA1, AMBP, SERPINA10, GPR26, CIMAP2, HLA-DQA2, MDFIC2, MAPK15, FGR, FAM161B, KLF4, RHOJ, OR52P1, NTN5, DUSP26, TMEM40, CD2AP, APBB1IP, AQP9, LOXL4, MKRN2OS,
CALHM1, GPR61, XXYLT1, PNPLA1, F5, EGR4, LTB, IL25, QTRT1, WDSUB1, PEAR1, SH3BGRL, ITGB8, CTAG2, SPMIP10, STING1, TBC1D22B, LAMP5, FAM3D, DCC, APIP, BCAN, LINGO3, CFAP210, PCDHAC1,
CD200R1L, GSTT4, B3GNT8, KCNV1, FCER1G, FER1L6, CBX8, CRX, PCDHGA7, HAPLN2, DLGAP4, PRODH, UNC13C, CSRP3, MSH6, MATCAP2, C7orf57, ANGPTL3, VEGFB, OR51M1, HIPK4, RPE65, SIGLEC15, UTS2R, SPINK1,
SCRT2, ISL2, ALLC, MYLK4, LPAR5, LOC730098, ADAMTSL3, GOLGA6L7, DMRT2, CCDC186, PTGS1, DMRT1, LY6S, SPTBN5, RAD9B, MRPL53, WNT3A, NR4A3, TMEM238L, KCNA6, KCNG2, ELMO1, MTA1, CACNA1S, ADGRF1,
GFAP, GZMM, FPR2, IL1A, MAP3K19, BTNL8, KIAA1755, GJD2, C1orf53, PRSS41, IFITM10, PLGLB2, H3-5, ALX4
